Set: LJP005 HCC515 24H-mitoxantrone-3.33
Species: Homo sapiens
Database: Enrichr library LINCS L1000 Chem Pert
Set type: genes differentially expressed after treatment with a drug or compound
Resource: https://clue.io/

Up-regulated or higher (158):
MICAL1 CXCL8 TUSC3 CEP15 SH3BGRL SCPEP1 ASAH1 BCL6 PCOLCE2 CHI3L1 H2BC6 PCCA FST TSPAN12 FOXO4 COL6A2 CCL18 RIDA IFIT2 SLC39A6 ACTC1 ADA2 ZFP36 FOS SDC2
TIMP3 IL6 GLUL FOSB ASPN NREP EIF5A WLS MS4A4A ATP2C1 MME GLA ALOX5AP PLA2G2A ATF3 IFI6 PLAU TPP1 TSPAN7 CD9 CAT ISG15 HACD3 RGS5 ERLIN2
FABP4 LGALS3 UFM1 CDKN1C STC1 SEL1L3 SDCBP MAN1A1 H2BC12L PERP SERPINF1 ZFPM2 IFITM1 ITGB2 CD86 H2BC5 PECAM1 PROM1 CPVL NR4A2 ANPEP PLVAP GPX3 ADAM9 GADD45B
TPM2 TSPAN6 ADGRF5 RHOBTB3 CPE IDS RGCC RAB11FIP1 CIRBP SC5D MDK G0S2 PAN2 PRKAR2B CYBA MEF2C TCF4 VDAC1 CXCR4 SPON2 CCN2 NR4A1 LAMP2 TMSB15A SOX11
HSBP1 GM2A CYP26B1 EPHX1 BCHE EGR1 MXRA7 GPX1 VEGFA SH3BGR DDOST ALCAM ENO3 FBP1 TXNIP FHL1 PLAGL1 MOSPD1 BSG TMBIM6 CDH11 CYBB CSRP2 C1orf54 ADM
OLR1 CCN1 S100A9 TMEM45A ICAM1 CILP ENPEP H2BC21 GREM1 ECM2 S100A8 GRN KMO GADD45A RIOK3 PMAIP1 NMU RBP1 THY1 GPM6A CLGN SERPINA3 H1-2 PSAP FCER1G
UCP2 ALDH5A1 H2BC8 PTGS2 COL11A1 CTSB APLP2 C5AR1

Down-regulated or lower (96):
ADAM10 ADNP AGAP1 AHNAK2 ALDH1A1 ARPP19 ASPM ATG3 ATP1B1 AUTS2 BAG5 BHLHE40 BLMH CA12 CANT1 CBX1 CCNA2 CCNF CDC42EP4 CDCA4 CENPA CENPF CLTC CXCL14 DDIT4
DICER1 DKK1 DNAJB1 DUSP7 EFR3A EGFR FAM222B FMO5 FOXJ3 FRAT2 GEMIN4 GLOD4 GOSR1 GPATCH8 HNRNPDL HOXA5 HOXB2 HPGD HSPA2 HSPA8 ID1 IER3 IFRD2 IMP3 JADE2
KEAP1 KIF14 KPNA2 KRT18 KRT7 LAPTM4B LASP1 LUM MACF1 MED1 MKNK2 MRTFB MYC MYO1E NFKBIA NOL11 NUP62 NUP85 PCNA PIP4K2B POSTN PUM2 RAB14 RAB4A RNPS1
RRP1B SMAD1 SMC3 SOX9 SPINK1 SUV39H1 TCN1 TGFBR2 TLE1 TM4SF1 TMEM97 TNFRSF1A TNFSF4 TOB1 TOP2A TXLNA UGT2B17 UMPS USP7 WIPF2 XBP1
